# valproic acid-6999

Organism: Homo sapiens
Source: Harmonizome dataset CMAP Signatures of Differentially Expressed Genes for Small Molecules
Set type: small molecule perturbation
Association: gene-small molecule associations by differential expression of gene following small molecule perturbation
Measurement: gene expression by microarray

Increased expression (98):
ABCG1, AFAP1, AHI1, AK1, ARHGEF10, ARL4C, ASPHD1, ATP2B4, BCL11B, BLTP1, BTN2A2, CCPG1, CLMN, COL5A1, CRY2, DLGAP4, DNMT3A, DPYSL4, EFNA3, EHBP1L1, EHD2, EPOR, ERO1A, F11R, FAM53B,
FBXO42, FHL1, GBF1, GNG3, GPC4, H4C1, HADHA, HLA-E, IFIT5, IKBKE, IRF6, IRGQ, ITGA6, JAG2, KCNMB3, KDM6A, KLF7, KRT83, LAPTM5, LARP6, LHX1, LOC647070, MAPK8IP3, MAPT, MBNL2,
MGAT3, MTCL1, MTCL2, MTMR6, MTSS1, MUC1, MVP, MZF1, NCOA1, NEBL, NECTIN3, NF2, PHKB, PLCH1, PLEKHA2, PLPPR2, PMEL, PNPLA6, PRICKLE3, PRKACA, PRPH, PRRG2, PTCH1, RASGRP2, RASSF8,
RCAN3, RPH3AL, RPLP2, RRBP1, SERPINB9, SH3BP2, SIK1, STXBP1, TAOK1, TBC1D2, THBD, TIAM1, TNFAIP1, TPM1, TRAIP, TRAPPC14, TTC28, TTC9, UTP14A, ZBTB40, ZFAND6, ZNF16, ZNF609

Decreased expression (99):
FAM86C1P, TMEM183A, STEEP1, ZNF324, CGREF1, WDCP, RIC8B, USP5, RRP9, LY6D, ATAD2B, GPR27, ACTL8, FKBP10, LRP5L, FAAP24, CYP20A1, SLC12A8, MTNAP1, H2BC4, RGS17, TUBGCP5, CNGB3, ZNF408, C10orf95,
MINDY3, CENPO, LAMA3, DOCK1, MTA2, PGGT1B, ASH1L, TEP1, CHKB, CDK3, ZSCAN26, WWC3, KREMEN2, ADPRM, ZNF34, VGF, REM1, TMPRSS3, ERMAP, RAB27B, GRWD1, ZNF428, MBTPS2, C21orf91, THRAP3,
RAB3D, SYCP2, NAP1L2, MAP3K20, LMCD1, CLCN5, VEGFC, SEMA4A, JMJD4, FAAH, EPHA2, SMG9, ZBED8, SLC25A28, SH2D4A, MAPKBP1, ADAP2, GAN, CYP1A1, RECQL4, MYL5, PLEKHB1, DAPP1, CHST10, TCTN2,
FURIN, PLD3, CZIB, ZBTB38, NSUN3, GNG4, SKIC2, SMPD2, SLC20A2, NHEJ1, CSTF3, HLA-DMA, USP27X, TUT1, DYRK3, CTAGE9, GSTT1, CSF1R, THOP1, DFFB, PPP4R3B, ASPSCR1, SARS2, AP4M1
